Organism: Homo sapiens
Source: Harmonizome dataset LINCS L1000 CMAP Chemical Perturbation Consensus Signatures
Set type: small molecule perturbation
Association: gene-small molecule associations by differential expression of gene following small molecule perturbation
Measurement: gene expression by L1000 assay

Increased expression (295):
ZBTB24 KCNMB3 BTBD18 EGOT SCAF4 SLC68A1 ALOX15B NPHS1 CD320 SPOCK2 BEST1 H4C1 POU2F1 EPHX3 CLDN6 AFP RPA4 MAGI1 OCA2 CTNND2 UBE4A AVPI1 USP4 ATF5 FKBP11
BTG2-DT GFRA3 TYRP1 ACSBG1 TNFSF11 NMRK2 PMEL H2BC3 SKIL GPR143 SERTAD3 TNN KL EBLN2 WIF1 MGST2 SNX29 DRICH1 NAA16 CNTN6 GRIA4 CGB3 CNDP2 TNFRSF10B QPCTL
LONRF3 HDC GNRH1 CXCR1 SYTL2 TRIM62 RELB SCTR NDE1 ANO2 RPL23AP32 CD8A ZIC4 SLC49A3 LLPH MAST4 KLRG1 CORIN SMIM14 REPS1 EOLA1 SPAM1 EPHA7 LCN1 RPL19
TRPV5 MX2 DCLK2 SEMA6D C3orf36 PIGG RPS29 KPLCE COBL MFNG MC4R ALDH3B2 TAC1 ZHX2 ADGRG6 SPIB LRAT MIA PDE4D PRRG2 PDZD2 CHAD GPATCH2 DDX27 FBXW10B
PRDX6 CD3G UBA52 CDKL5 FOXD3 RPL31 WHRN CCNA1 USP19 IZUMO4 ZNF208 SLC6A12 PABPC3 TSKS CDK5RAP1 EML3 PNPLA4 LY6G6C PSPC1 THBS4 SPTBN5 SLC47A1 PIK3C2B NACA ARAP2
KCNMB4 GRM5 IL5RA SLC11A2 KANSL1L RUFY2 KLF1 NCDN KLF8 CLDN16 NR4A3 REEP4 SLC6A14 H2BC13 KYNU SLC66A3 SERF2 RPL37 SLC22A2 MYBL1 MOS MBTD1 RNF185 GPR32 WNT10B
SERPINB9 PIK3CD ZBTB44 PTENP1 PVT1 LAS1L TP53TG1 BTF3 B3GNT4 CNMD TBC1D9B FOXO3 CAPN9 KCNAB3 ADPGK GPR137B TBL1X RCAN3 ZNF8 ACVRL1 FNDC11 TRIM48 SLC38A1 SLC5A4 CIT
CNNM4 VWA7 SLC45A2 SPR EFCAB6 SIK3 RGS12 DROSHA PHF20L1 PTTG1IP ACSL3 R3HCC1L SEMA4A PACC1 GPRC5C SGPL1 ZKSCAN7 PRKX PPP4R4 OR1A1 MBD1 PLA2G6 CHIA THSD4 RPLP1
EOLA2 RPL4 CYP7B1 DPPA4 UPK3A ATXN7 APEH OPLAH CHMP4A IDE CNOT7 AJAP1 WDTC1 SMPD2 TMA7 NF2 ALPG ORC1 GNLY SWAP70 NOTCH2NLA CRHR2 ANXA5 RPL32 SCCPDH
CTDSPL RPL13P5 PPT2 FOXN1 PGAP2 DSC1 NAGPA BMAL1 GRIK4 SEMA3A NME1 RASGRF1 FGFR3 RACK1 FBXL8 ATM SERHL2 BTRC DOLPP1 NECTIN1 CNP EVL FAM110D MLANA FN3K
PPY2P H2AJ PI15 HEY2 SAP30L-AS1 AGMAT APOD PRDM1 LPAR4 SLC25A42 PPIB CCNK PAFAH2 HTR1A FECH UCHL3 NUP93 RYR3 UBTD1 SCRN1 FZD9 HTR3A DCLRE1C TCF15 PDE6B
ZNF711 AASS SLC22A6 KLRK1 SLC22A14 BBLN CABP5 ACSM1 PLK2 STRN BCL2L1 CD8B RUNDC3B ATP5MC2 BIN3 G3BP1 NUTF2 MAPK4 LCE2B ADAMTS9

Decreased expression (201):
COL1A2, COL3A1, FGF7, MYLK, PAFAH1B1, RPS15, SREK1IP1, NCOA3, GSTM4, LUM, RPS15A, WNT5A, ACTA2, POLR1F, COL1A1, SIRT4, PCYOX1, EMILIN1, ERO1A, HAND1, COX7A1, BAALC, TCEA2, COLEC11, PSMB6,
WNT2B, ENOX2, SPARCL1, SHISAL1, GREM2, MYH11, ADH1C, CPSF4, CLDN5, CWC25, SPEG, RSBN1, NDP, KRT12, GAS6, FAM32A, BEND5, OLFML3, HPS5, LMOD1, RALGDS, CDH11, CIAO2B, ECM2, SMARCD3,
DOP1B, UNC5C, MSH6, KRT20, NIP7, TINF2, KCTD20, SNAPC1, KRT24, MASP2, ATP13A3, COL4A1, TAF7, B3GALT2, DDR2, CALD1, COL6A3, LAMA4, TBXA2R, NR0B1, PPP1CB, CLIP3, RPS21, VSTM4, ATP1B1,
IGSF6, ADA, MAN1A1, IGFBP5, FERMT2, UBXN7, TAGLN, PPFIA4, FCAR, C7, KIAA0586, IVNS1ABP, SPATA6L, ACOX2, EDEM3, CNN1, TMOD1, KDM1A, RPS3A, ELK4, FCER2, G0S2, DCAF6, PACRG, HDHD5,
DNASE1, AOC3, ZBED5, GATA4, FPGS, PLEKHO1, ACYP2, ARHGAP35, TP53BP2, WLS, SDHB, PRKAG2, PRRX1, CCND1, FILIP1L, LRP6, USP14, MAPKAP1, ZNF702P, MGST3, RBFOX2, RAB23, CCDC68, EPCAM, FADD,
CELP, SASH3, OPCML, ADH1A, STRN3, PDZRN3, LDHA, RNF7, HDAC2, JAG1, RAB1B, IL4R, ZFPM2, TMBIM1, STMN2, PPP3CB, SULF1, GPA33, EXOC2, SINHCAF, NSD3, MAPK9, DUSP26, DDX47, TMEM248,
ZEB1, CCL7, PCDHGA10, RAB33A, CD248, ATP8B2, MMP9, MAP1S, RPS13, ETFB, HOXB9, SCMH1, TOP2A, NFASC, PSMB3, CHRD, GNG4, INSM1, LOX, CDC42EP3, COPZ2, TPM4, ZNF146, THAP1, DPY19L2P2,
ATP2B4, MMP8, PLSCR4, IER3, GLRX, RIMS3, HSD17B6, RPS6, NCBP2, ADAM9, MSTN, USF2, PDGFRB, ZIM2, SLC27A5, HEPH, PTPRF, GREM1, CDH17, FUBP1, ADAMTS2, OR7A5, CHGA, TNFAIP1, SERBP1,
GSR

Gene set: BRD-K59709463
